Organism: Homo sapiens
Source: Enrichr library LINCS L1000 Chem Pert
Set type: genes differentially expressed after treatment with a drug or compound
Resource: https://clue.io/

Up-regulated or higher (81):
- CHGA (chromogranin A)
- TRIB2 (tribbles pseudokinase 2)
- MAMLD1 (mastermind like domain containing 1)
- LUC7L3 (LUC7 like 3 pre-mRNA splicing factor)
- MAST4 (microtubule associated serine/threonine kinase family member 4)
- SPRY2 (sprouty RTK signaling antagonist 2)
- REG3A (regenerating family member 3 alpha)
- ABCB1 (ATP binding cassette subfamily B member 1)
- DNAJC6 (DnaJ heat shock protein family (Hsp40) member C6)
- C3orf52 (chromosome 3 open reading frame 52)
- RSRC2 (arginine and serine rich coiled-coil 2)
- FBN2 (fibrillin 2)
- SAMD4A (sterile alpha motif domain containing 4A)
- SLC7A1 (solute carrier family 7 member 1)
- TTF1 (transcription termination factor 1)
- KRT81 (keratin 81)
- HMG20B (high mobility group 20B)
- ZNF91 (zinc finger protein 91)
- LBH (LBH regulator of Wnt signaling pathway)
- MMP7 (matrix metallopeptidase 7)
- GSDME (gasdermin E)
- CHERP (calcium homeostasis endoplasmic reticulum protein)
- ABL1 (ABL proto-oncogene 1, non-receptor tyrosine kinase)
- SERPINB7 (serpin family B member 7)
- STMN2 (stathmin 2)
- SNAP25 (synaptosome associated protein 25)
- TIMP3 (TIMP metallopeptidase inhibitor 3)
- SERPINB2 (serpin family B member 2)
- SNX6 (sorting nexin 6)
- SPEN (spen family transcriptional repressor)
- NEFL (neurofilament light chain)
- KRT7 (keratin 7)
- SIX1 (SIX homeobox 1)
- DDX39A (DExD-box helicase 39A)
- REG1A (regenerating family member 1 alpha)
- TFF1 (trefoil factor 1)
- INA (internexin neuronal intermediate filament protein alpha)
- TENT5A (terminal nucleotidyltransferase 5A)
- STX3 (syntaxin 3)
- BCL6 (BCL6 transcription repressor)
- SLC39A6 (solute carrier family 39 member 6)
- IGF1R (insulin like growth factor 1 receptor)
- GPRC5A (G protein-coupled receptor class C group 5 member A)
- GRN (granulin precursor)
- TWF2 (twinfilin actin binding protein 2)
- PLEKHO1 (pleckstrin homology domain containing O1)
- ALDH1A1 (aldehyde dehydrogenase 1 family member A1)
- RBP1 (retinol binding protein 1)
- CXCL1 (C-X-C motif chemokine ligand 1)
- HLA-DPA1 (major histocompatibility complex, class II, DP alpha 1)
- SESN1 (sestrin 1)
- PDK4 (pyruvate dehydrogenase kinase 4)
- SNRPB (small nuclear ribonucleoprotein polypeptides B and B1)
- BTG3 (BTG anti-proliferation factor 3)
- PSMD10 (proteasome 26S subunit, non-ATPase 10)
- DNAJB2 (DnaJ heat shock protein family (Hsp40) member B2)
- SYBU (syntabulin)
- CHGB (chromogranin B)
- RNMT (RNA guanine-7 methyltransferase)
- GLS (glutaminase)
- AKAP8L (A-kinase anchoring protein 8 like)
- SMAD3 (SMAD family member 3)
- CBLB (Cbl proto-oncogene B)
- CD96 (CD96 molecule)
- MED1 (mediator complex subunit 1)
- MUC1 (mucin 1, cell surface associated)
- ANPEP (alanyl aminopeptidase, membrane)
- CSNK2A2 (casein kinase 2 alpha 2)
- THBS1 (thrombospondin 1)
- MT1E (metallothionein 1E)
- MTHFD2 (methylenetetrahydrofolate dehydrogenase (NADP+ dependent) 2, methenyltetrahydrofolate cyclohydrolase)
- KRT17 (keratin 17)
- PMP22 (peripheral myelin protein 22)
- KLF9 (KLF transcription factor 9)
- PDE4DIP (phosphodiesterase 4D interacting protein)
- CEACAM1 (CEA cell adhesion molecule 1)
- SOS1 (SOS Ras/Rac guanine nucleotide exchange factor 1)
- USP3 (ubiquitin specific peptidase 3)
- TNPO1 (transportin 1)
- ADM (adrenomedullin)
- RET (ret proto-oncogene)

Down-regulated or lower (116):
SFTPB HSD17B4 ISG15 RNASET2 GPR37 DHCR24 LRRC17 HBB DHCR7 HIBCH FTH1 HMGCS1 PLEK ALDOC S100A9 COL3A1 ALDH2 ADI1 ODC1 IFITM1 GREM1 SFTPA2 ORAI3 KDELR3 SLC27A6
ALDH5A1 RGS1 CDH11 CSRP1 HEBP2 COL1A2 RER1 SKIC8 IFITM3 IDH1 NREP KRT19 DBI DCN AMDHD2 CLIC3 CIRBP GATM C4BPA TCF21 SORD IFITM2 PHYH SUCLG2 COL6A3
SC5D F13A1 SRGN MPC1 SRD5A1 CSF2RB BST2 IFI35 ANXA6 ACSL1 RARRES2 HMOX1 RPL37A FGA THAP11 FDFT1 ALDH3A2 TM7SF2 RRM2 LTBP1 FDPS KLK11 KCNJ2 HAL CFD
GALE DPYSL3 SCD CXCL12 FGL1 TST IMPA2 IL1R2 NBN PFKP ACTG2 S100A8 WASHC4 PGD COL10A1 ORM1 ACP3 SOCS1 ATP5MC3 G0S2 CHPT1 SORL1 IL1R1 PECR ACAT2
PRDX2 PAPSS2 HP MARCO CPD EDNRA MAN1A1 MYB CEBPA MSMO1 CD36 FGG SPON2 TFDP1 EPHX1 STAR

Set: LJP006 HEPG2 24H-A443654-0.37
